Organism: Homo sapiens
Source: Harmonizome dataset LINCS L1000 CMAP Chemical Perturbation Consensus Signatures
Set type: small molecule perturbation
Association: gene-small molecule associations by differential expression of gene following small molecule perturbation
Measurement: gene expression by L1000 assay

Increased expression (40):
ADAM10, CASK, SEMA3C, AVIL, PPARD, MPZ, DFFB, FKBP4, C2CD2L, KPNA1, MBTPS1, CWC25, RPS6KB1, SRPX, ELOVL5, GNA13, ADAM23, NPEPPS, AKAP12, SNORA21, RADX, ELAVL1, CTSA, MICAL1, AKAP17A,
NCOR1, AQP8, PLAT, MS4A12, LNPEP, CALCOCO2, RHEBP1, FRMD4A, PHLPP2, NUMB, MTUS1, GNG12, AKAP13, PLSCR4, NRXN3

Decreased expression (31):
- RPS6 (ribosomal protein S6)
- ETV1 (ETS variant transcription factor 1)
- KBTBD4 (kelch repeat and BTB domain containing 4)
- PDE1A (phosphodiesterase 1A)
- POP4 (POP4 ribonuclease P/MRP subunit)
- HACL2 (2-hydroxyacyl-CoA lyase 2)
- MCM6 (minichromosome maintenance complex component 6)
- APOM (apolipoprotein M)
- ST8SIA3 (ST8 alpha-N-acetyl-neuraminide alpha-2,8-sialyltransferase 3)
- IKZF4 (IKAROS family zinc finger 4)
- ETV7 (ETS variant transcription factor 7)
- PRRX2 (paired related homeobox 2)
- ID4 (inhibitor of DNA binding 4)
- GTF3A (general transcription factor IIIA)
- NDUFB7 (NADH:ubiquinone oxidoreductase subunit B7)
- ZNF415 (zinc finger protein 415)
- GCHFR (GTP cyclohydrolase I feedback regulator)
- ACVR2A (activin A receptor type 2A)
- NIPSNAP1 (nipsnap homolog 1)
- AP1M2 (adaptor related protein complex 1 subunit mu 2)
- CRLF2 (cytokine receptor like factor 2)
- PFDN5 (prefoldin subunit 5)
- PART1 (prostate androgen-regulated transcript 1)
- KEAP1 (kelch like ECH associated protein 1)
- YIPF2 (Yip1 domain family member 2)
- TULP1 (TUB like protein 1)
- UBE2D4 (ubiquitin conjugating enzyme E2 D4)
- STAT4 (signal transducer and activator of transcription 4)
- GNPDA1 (glucosamine-6-phosphate deaminase 1)
- RPL15 (ribosomal protein L15)
- KAZALD1 (Kazal type serine peptidase inhibitor domain 1)

Set: BRD-K33017576
